# AD-54-IH37_1uM

Organism: Homo sapiens
Source: Harmonizome dataset NIBR DRUG-seq U2OS MoA Box Gene Expression Profiles
Set type: drug perturbation
Association: gene-drug perturbation associations by differential expression of gene following drug perturbation
Measurement: gene expression by RNA-seq

Dose=1uM, Entacapone, COMT Inhibitors targeting COMT (Novartis, 5281081)

Increased expression (4):
RPS19, ZNF384, TMEM258, RPLP0

Decreased expression (1):
TMEM121

Link: https://pubchem.ncbi.nlm.nih.gov/compound/5281081
